Perturbed factor: SPDEF (DataSet_01_135)
Organism: Homo sapiens
Source: KnockTF
Method: differential expression after knockdown or knockout of a transcription factor or cofactor; direction is not given

Most changed genes, in the source's order (500):
IFIT1, IFI27, OAS1, AGR3, PLS3, IFI6, IFIT3, SNAI2, MSMB, CMPK2, SAMD9, PARP12, IFITM1, DIO2, GADD45A, ISG15, CYP1A1, FHL2, CCN2, CYP24A1, PLCB4, GPR87, BST2, RASD1, CA2,
IFIT2, DTX3L, GEM, LGALS3BP, KLHDC7B, CRISP3, UBE2QL1, UBE2L6, TGFB2, RAMP3, RLN2, PARP9, STAT1, AGR2, IRF9, SLC2A10, RIGI, IFIT5, CCN5, TAP1, S100A2, LAMP3, IFI35, ATP10D, TSPAN13,
MUC5B, HMOX1, CSTA, NTN4, COL5A1, GPNMB, UGT1A6, N4BP3, KCNJ8, IFIH1, PLAC8, UPP1, BPGM, EPAS1, EPHA4, CLDN1, SLC7A5, TRIM16, BHLHE40, SP110, THBD, DUSP5, ENC1, CAPN9, FSCN1,
SHFL, CEACAM6, L1CAM, OXTR, PMEPA1, USP18, GSTM4, TUBB2A, SLCO2A1, ELAPOR1, TNFAIP8, CALML5, IRF7, C9orf152, HSD17B11, TCIM, PARP14, SELENBP1, ALCAM, OAS3, FHOD3, SLC31A2, E2F8, ITGA2, SLC7A11,
IFITM3, PSCA, SASH1, SPOCK1, TMEM40, PLSCR1, HLA-B, MEIS1, IER5, KLK11, CDKN2B, GFRA1, SERPINE1, RASGRP1, RELB, ZYX, ADAMTS19, PSMB8, SLC27A6, PREX1, SULF1, GALNT12, CD36, C1orf226, GNA14,
GNAI1, TIGAR, TNFRSF21, TGFBI, TNFAIP3, NMI, SPDEF, RGS2, PLEKHO1, PSMB9, GBP3, ANXA3, KCNK2, DNM3, CGA, TUBB6, TRIB2, EIF2AK2, MUC1, B3GALNT1, FSTL5, HS3ST3A1, HLA-A, ETS2, HEY2,
HLA-C, ADM, DDIT3, PDLIM1, UPK3B, SCUBE2, ABCA12, NR2F1, COXFA4L3, ZG16B, ABCG2, ST6GALNAC2, PGR, ADGRF4, F2RL1, MGLL, SLC3A2, PALLD, NT5E, GSTM2, FAT1, ERBB4, IL6, KRT81, TIMP3,
FAS, ELOVL2, KLK6, SHISA2, ARHGAP36, ATRNL1, TMEM45A, RAI14, CCNE2, ATF3, PKIB, FSTL3, SYBU, IGFBP3, IFI44L, DTL, ZNFX1, TXNIP, CCN1, SPC25, NT5C2, KIF14, CDCA7L, ARL14, PPP1R15A,
MPPED2, FLNA, STARD10, SESN2, NUF2, CDKN1A, SLC22A4, ATAD2, PLEKHG1, APOD, SOX2, HMMR, ISG20, CTSH, FGF13, GDF15, ISOC1, UHRF1, BAMBI, LOC154761, S100P, LAMB3, CENPW, BCL2L11, CENPK,
EDN1, ARL15, HOMER3, DDX60L, NMRAL2P, CDC42EP3, RRM2, CREB3L4, B2M, PLAU, S1PR3, KTN1, CSGALNACT1, PCSK2, OPTN, WARS1, GABBR2, LACTB, GSTM1, PRNP, TRIB3, PBK, S100A16, ZNF367, FRMD6,
TTK, TK1, PTGES, RND3, IFITM2, CEACAM5, COL5A2, ANLN, IER3, CCNA2, CDYL2, TFPI, MAN1A1, FOXI1, TFF1, ALDH1A3, FIGN, MKI67, HK2, ASS1, RAD51AP1, NECAB1, NCAPG, CDK1, PHLDA3,
MND1, TRIM47, ADAR, TNFRSF12A, MBOAT1, PLAAT4, PRR15, PHLDB2, DLGAP5, CLDN9, RAB32, PYGL, SIK1, RCN1, DUSP10, NUSAP1, LMNB1, PNPT1, STC2, MAP3K14, TUBA1A, SH3BP4, LHFPL2, ABCC3, IGFBP4,
MAP1B, COL21A1, RNF19B, IFFO2, TMEM158, ASPM, BRIP1, RSAD2, KLF6, TAP2, ID3, BEX2, MGP, POC1B, LIF, AMIGO2, MCM10, PKIA, KRT16, TRIM14, CCL5, DIRAS2, NDC80, LIG1, SERTAD1,
UGDH, MAFF, TMEM45B, SGK1, IFI44, DEPDC1, MELK, KRT80, PPP1R3C, EPHA2, FABP5, NUAK1, JUN, PROS1, GPAT3, UGT2B15, OTUD1, AHNAK2, JUNB, DHRS2, CDC6, ACVR1, TFPI2, GCNT1, NUPR1,
SGO2, MYBL2, TUBA4A, EFEMP1, SPHK1, COL4A6, IRF6, NDRG4, TCF19, PIGA, TPX2, NMD3, LAP3, ADGRG1, IRF1, SPSB1, SP100, SLC6A9, DCPH1, CDC45, CEP55, HSPB8, FAM107B, CRIM1, ABCD1,
COL16A1, MYO1B, TIFA, CSRP1, EPHX2, RAD51, PRC1, ST3GAL1, CDH3, MYH9, GALNT6, FILIP1L, HSD17B6, CAV1, LYPD1, WDHD1, POLE2, LAD1, TAGLN, SPMIP5, FADS3, ZNF365, CD59, RAB9A, KCNN4,
CENPM, KLF10, NIBAN1, FBN2, CCR1, HLA-G, TLR2, VTCN1, ZNF165, NCAM2, SAMD4A, IFNGR1, SERPINA3, FANCI, CHAC1, ITGAV, GOLT1A, GINS1, LIPA, GBP1, ARC, CDCA2, MYL12A, APOBEC3B, SFXN2,
UBE2C, PAWR, BLNK, SLCO3A1, TOP2A, SLC6A8, MAP7D1, RBCK1, ABCC2, ST3GAL5, MYD88, PCDH7, TMEM140, VLDLR, IER2, GAS2L3, RET, TFF3, GRB10, MICB, BMF, TGFBR2, CBX5, TRIM56, CKAP2L,
PKMYT1, NFIL3, GRAMD2B, CDH18, CAMK1D, SFN, CRTAP, TPBG, SERPINE2, NCAPG2, ZFP36L1, TUFT1, BAK1, FOXM1, TNFRSF10B, RNF149, KLHL5, KIF21A, BRI3BP, ANK3, SPIN4, AQP3, RHOV, ASF1B, NCAPH,
IRX3, FAT4, MYO1E, VEGFA, ITGA3, CDCA7, GPATCH2, PRIM1, LAMB1, RBL2, AOPEP, TACC3, SLC5A6, MLPH, PARP6, TYMS, G6PD, COL18A1, FEN1, CNN2, GNE, TOB1, EGR1, ALG10, PRR15L
